# CPC014 ASC 24H-r3904-10.0

Organism: Homo sapiens
Source: Enrichr library LINCS L1000 Chem Pert
Set type: genes differentially expressed after treatment with a drug or compound
Resource: https://clue.io/

Up-regulated or higher (82):
ABCE1, ADAMTS7, AGTPBP1, AK2, ALOX5AP, APRT, ARID1A, ARSD, ATP2A3, ATP6V0E1, ATP6V1C1, BBIP1, BIN3-IT1, BMP1, C6orf62, CAPN1, CASKIN2, CASP1, CCDC91, CD24, CD40, CDC14B, CLIC4, CLN5, COG2,
COMMD4, COMT, COPS8, CYSLTR2, DIMT1, DNAJB2, EDEM2, EIF3A, ERG28, ETF1, FN1, FRZB, GAL, GJD2, HOXA6, HPCAL4, HS3ST1, ICAM3, IL12A, IL17RC, IL25, INHBE, ISL1, ITGB5, ITSN1,
KHSRP, KIR3DL1, LHX1, LOC145678, MAPKBP1, MVB12B, NPR2, NQO2, NR4A3, NR5A2, NRCAM, NRP1, NRSN2, NRTN, NRXN2, ODAD2, PAK4, PKP3, PPP6R1, RABL6, RELB, SIGLEC8, SPICE1, TCF12, TCP10L,
TFAP2A, TMEM161A, TMEM94, WNT7A, WSB2, ZNF132, ZNF768

Down-regulated or lower (62):
TANK, CHD3, COL6A1, ALDH6A1, CD86, BCAT1, ADSL, GRN, SLC5A6, ACSL5, HMGCR, APBB2, STAT5B, CHMP6, FGA, ERAL1, SH3BP5, NKAPD1, CA12, REX1BD, RIDA, DEGS1, MYL9, GMNN, ARHGAP25,
GRK3, IFNA2, GADD45B, BAD, HGF, CALML5, GDI2, RNMT, AP3D1, YJU2, ZSCAN12, ASAH1, TIMM17B, LAGE3, AMH, BAHCC1, LINC01565, CALM1, STIMATE, ZYX, PPP1R7, GNAT1, ARF1, EIF3M, NAXD,
CTTN, CEBPZ, ADAM5, BZW1, FBXL12, ELK4, NTRK2, AVEN, GHR, JADE2, CDC14B, DSP
